Gene list: CRCGN013_HEPG2_24H:K18
Species: Homo sapiens
Database: Harmonizome dataset Carcinogenome Chemical Perturbation Carcinogenicity Signatures
Description: DMBA 1.24 um perturbation at 24 h in HEPG2 (Carcinogenome)
Set type: small molecule perturbation
Association: gene-small molecule perturbation associations by differential expression of gene following small molecule perturbation
Measurement: gene expression by L1000 assay

Increased expression (31):
- CARMIL1 (capping protein regulator and myosin 1 linker 1)
- TIAM1 (TIAM Rac1 associated GEF 1)
- CDPF1 (cysteine rich DPF motif domain containing 1)
- SQOR (sulfide quinone oxidoreductase)
- MAP7 (microtubule associated protein 7)
- PRR15L (proline rich 15 like)
- PPARG (peroxisome proliferator activated receptor gamma)
- GPATCH8 (G-patch domain containing 8)
- P4HTM (prolyl 4-hydroxylase, transmembrane)
- NR1H2 (nuclear receptor subfamily 1 group H member 2)
- DYNLT3 (dynein light chain Tctex-type 3)
- GPER1 (G protein-coupled estrogen receptor 1)
- DYRK3 (dual specificity tyrosine phosphorylation regulated kinase 3)
- CCL2 (C-C motif chemokine ligand 2)
- TREM1 (triggering receptor expressed on myeloid cells 1)
- KIFBP (kinesin family binding protein)
- ZFP36 (ZFP36 zinc finger CCCH-type)
- STAP2 (signal transducing adaptor family member 2)
- IKZF1 (IKAROS family zinc finger 1)
- NOSIP (nitric oxide synthase interacting protein)
- LCN2 (lipocalin 2)
- CNPY3 (canopy FGF signaling regulator 3)
- ADAT1 (adenosine deaminase tRNA specific 1)
- ATP11B (ATPase phospholipid transporting 11B (putative))
- ABHD4 (abhydrolase domain containing 4, N-acyl phospholipase B)
- CASP2 (caspase 2)
- DDB2 (damage specific DNA binding protein 2)
- MCF2L (MCF.2 cell line derived transforming sequence like)
- PAF1 (PAF1 component of Paf1/RNA polymerase II complex)
- LRP10 (LDL receptor related protein 10)
- EIF2S3 (eukaryotic translation initiation factor 2 subunit gamma)

Decreased expression (22):
- ARID5B (AT-rich interaction domain 5B)
- MRPS2 (mitochondrial ribosomal protein S2)
- HSD17B11 (hydroxysteroid 17-beta dehydrogenase 11)
- CD320 (CD320 molecule)
- ST6GALNAC2 (ST6 N-acetylgalactosaminide alpha-2,6-sialyltransferase 2)
- CRELD2 (CRELD disulfide isomerase 2)
- PCNA (proliferating cell nuclear antigen)
- DHRS7 (dehydrogenase/reductase 7)
- RALA (RAS like proto-oncogene A)
- CTSD (cathepsin D)
- RPS5 (ribosomal protein S5)
- RFC2 (replication factor C subunit 2)
- KDM3A (lysine demethylase 3A)
- LOC124907782 (dual specificity protein phosphatase 22)
- HMG20B (high mobility group 20B)
- PDZD2 (PDZ domain containing 2)
- MAPK13 (mitogen-activated protein kinase 13)
- WDR7 (WD repeat domain 7)
- SLC35A1 (solute carrier family 35 member A1)
- HERPUD1 (homocysteine inducible ER protein with ubiquitin like domain 1)
- EGF (epidermal growth factor)
- MYBL1 (MYB proto-oncogene like 1)
